# CPC012 MCF7 24H-BRD-K00551481-10.0

Organism: Homo sapiens
Source: Enrichr library LINCS L1000 Chem Pert
Set type: genes differentially expressed after treatment with a drug or compound
Resource: https://clue.io/

Up-regulated or higher (51):
NPM1, ACAA2, HTR3A, HOXB8, ZNHIT3, PNP, FAM234B, ZXDB, LDLRAP1, INHBE, NUP85, ZWINT, SPDL1, AAK1, MTMR7, EIF4E, ISYNA1, IL16, ATRAID, CHML, ZXDC, ATP2C1, ADRA1A, ZNF787, LMO4,
XK, PRX, NEU2, CEP290, DDX31, INPP5B, ZNF443, ZWILCH, NBR1, CCND2, ZSCAN2, GDI2, KCTD14, MEIS3P1, APOA1, GRM5, RNMT, ALG12, OXCT1, JPT2, COPZ1, SRCAP, ARHGEF10, CPNE6, PRPF18,
CCDC170

Down-regulated or lower (52):
- ABCG1 (ATP binding cassette subfamily G member 1)
- ACOX1 (acyl-CoA oxidase 1)
- ACTB (actin beta)
- ADAM5 (ADAM metallopeptidase domain 5 (pseudogene))
- ADRB2 (adrenoceptor beta 2)
- AGK (acylglycerol kinase)
- ALDH3B1 (aldehyde dehydrogenase 3 family member B1)
- ALPK3 (alpha kinase 3)
- ARRB2 (arrestin beta 2)
- ASRGL1 (asparaginase and isoaspartyl peptidase 1)
- CALCRL (calcitonin receptor like receptor)
- CAPRIN1 (cell cycle associated protein 1)
- CCKBR (cholecystokinin B receptor)
- CDK4 (cyclin dependent kinase 4)
- CDKN1A (cyclin dependent kinase inhibitor 1A)
- CES3 (carboxylesterase 3)
- CHRNG (cholinergic receptor nicotinic gamma subunit)
- CLEC5A (C-type lectin domain containing 5A)
- COMMD4 (COMM domain containing 4)
- DECR1 (2,4-dienoyl-CoA reductase 1)
- DHX9 (DExH-box helicase 9)
- DNAJA2 (DnaJ heat shock protein family (Hsp40) member A2)
- DNAJC2 (DnaJ heat shock protein family (Hsp40) member C2)
- DPP4 (dipeptidyl peptidase 4)
- DUSP3 (dual specificity phosphatase 3)
- DVL2 (dishevelled segment polarity protein 2)
- EGFR (epidermal growth factor receptor)
- FAM135A (family with sequence similarity 135 member A)
- FLAD1 (flavin adenine dinucleotide synthetase 1)
- FLT1 (fms related receptor tyrosine kinase 1)
- FMO2 (flavin containing dimethylaniline monoxygenase 2)
- FRZB (frizzled related protein)
- FZD7 (frizzled class receptor 7)
- GAR1 (GAR1 ribonucleoprotein)
- GPD2 (glycerol-3-phosphate dehydrogenase 2)
- HADHA (hydroxyacyl-CoA dehydrogenase trifunctional multienzyme complex subunit alpha)
- HCG4 (HLA complex group 4)
- LARP1 (La ribonucleoprotein 1, translational regulator)
- LRRC41 (leucine rich repeat containing 41)
- LSR (lipolysis stimulated lipoprotein receptor)
- MYDGF (myeloid derived growth factor)
- MYL9 (myosin light chain 9)
- NALF2 (NALCN channel auxiliary factor 2)
- RBM15B (RNA binding motif protein 15B)
- SATB1 (SATB homeobox 1)
- STAT5B (signal transducer and activator of transcription 5B)
- SYPL1 (synaptophysin like 1)
- TMEM109 (transmembrane protein 109)
- TOPBP1 (DNA topoisomerase II binding protein 1)
- TPD52L2 (TPD52 like 2)
- WIPF2 (WAS/WASL interacting protein family member 2)
- ZNF451 (zinc finger protein 451)
